# Neomycin-56 mg/kg in Corn Oil-Rat-Kidney-3d

Organism: Rattus norvegicus
Source: Enrichr library DrugMatrix
Set type: genes differentially expressed in rat or human cells and tissues after a compound
Resource: https://ntp.niehs.nih.gov/drugmatrix/

Up-regulated or higher (367):
Rnf5, Maf, Farsb, Cstb, Tsc22d3, Pnp, Rpl18, Ubl3, Tmem14c, Trappc1, Mrps24, Hprt1, Scp2, Tmem39b, Atp6v1f, Son, Slc7a12, Swi5, Srsf11, Mpst, LOC494529, Spp2, Atp6v0e2, Lamtor1, Plpbp,
Eif4a1, Gemin6, Dpys, Nrep, H1f0, Dnaja2, Calml4, Glyatl2, Adi1, Mrpl10, Hadh, Decr1, Atp6v1h, Ppa1, Mccc1, Rpl6, Vdac3, Rps10, Cyp2e1, Xylb, Ca2, Ces1c, Crb3, Gchfr, Itm2c,
Epcam, Atp5mc3, Babam2, RGD1564906, Adipor2, Clns1a, Trap1, Dnpep, Scnm1, Smagp, Sccpdh, Gadd45a, Rbbp7, Mrps7, Rin2, Araf, Mrpl16, Bdh2, Cyb5a, Chd1l, Fuom, Cpt1a, Pfdn1, Chmp5, Upb1,
Gstt3, Wfdc2, Mrpl17, Txn1, Nat8f3, Hspbap1, Wls, Cd3d, Ggh, Tprg1l, Pxmp4, Rpsa, Tbca, Atp5f1c, Ldhal1, Nfe2l2, Copz2, Pnrc2, Tceal9, Park7, Cpq, Derl1, Yrdc, Mrpl32, Khdc4,
Sec11a, Rybp, Folr1, Mrpl28, Tob2, Ndufb5, Trappc2, Btf3, Rheb, Atp5f1a, Erlin1, Uxt, Use1, Lamtor4, Serf2, Arpin, Fbxo9, Tnfrsf12a, Msrb1, Cryz, C19h19orf53, Mrps11, P4hb, Ugdh, Trir,
Zfp541, Tmem252, Dio1, Kgd4, Sat2, Sephs2, Eif3h, Acadvl, Dcxr, Emc3, Ubl4a, Gatm, Npc2, C1h11orf58, Ndufb8, Epb41l5, Vps36, Dpp7, Pdia3, Phpt1, Atp6v1a, Mrps33, Arf4, Apcs, S100a4,
Mrps12, Akr7a3, Herpud1, Timcc, Rps20, Lamtor2, Ube2b, Nme2, Mpc1, Pmpca, Mrpl15, St3gal6, Psma4, Trak1, Cops9, Txnl4b, Sub1, RGD1563521, Rnf181, Polr2g, Cisd1, Cops4, Gamt, Srsf5, Atp6v0b,
Uso1, Gbe1, Zfand6, Gsta3, Acsm2, Hikeshi, Zfp746, Thnsl2, Psma1, Ephx2, Eif5, Spcs3, Slc4a4, Ttc1, Me1, Nme3, Mmp11, Cnppd1, Nupr1, Psmb10, Lamp1, Psmd6, Mtarc2, Bkgd, Mat2b,
Hao2, Crem, Ube2f, Nedd8, Rbmx, Crym, Ndufs7, Hopx, Dusp11, Akr1b1, Nudt16l1, C18h18orf32, Ciao2b, LOC690109, Golga7, Scoc, Cbr4, Rpp14, Krt7, Ddc, Rpl39, Psma6, Lage3, Selenof, Mrps23,
Mrps31, Ethe1, Ankrd10, Bckdhb, Bsg, Rhog, Plac8, Snx5, Lias, Ipo7, Ankrd37, Ahcy, Rab29, Nr1h4, Nipsnap1, Rps17, Prkra, St3gal5, Atp5f1d, Chchd3, Ctla2a, Cela1, Tspan3, Htra1, Rhoc,
Immt, Mrps16, Ubr5, Fmo5, Timm23, Gnmt, Mtch2, Fkbp5, Cyp4a8, Plpp2, Tmem50a, Mtmr11, Vps25, Abt1, Mrps25, Pacc1, Ppp1cc, Rapgef5, Gk, Pip4k2c, Psph, Lsm10, Nit2, Rbp1, Gnb1,
Micos10, Pccb, Ctsh, Jup, Apeh, Atp5po, Vps29, Comt, Cpeb4, Iah1, LOC302085, Ldha, Rbis, Mcee, Tarbp2, Timm13, Rps6, Khk, Mrpl43, Ppp1ca, Slc22a1, Cdk1, Plau, Acaa2, Hspa8,
Timm21, Tmlhe, Gclm, Cltrn, RT1-Da, Mgst1, Urod, Snx3, Mgmt, Pbld1, Txndc15, Fcgrt, Dus1l, Higd2a, C5h1orf210, Isyna1, Polr2c, Mrpl53, Grpel1, Fmo1, Tmem80, Pef1, Atp5mc1, Agxt2, Clpx,
Atp1b1, Slc37a4, Pgam1, Cd63, Naxd, Dusp7, Uap1l1, Timm8a1, Gdi2, Ammecr1l, Cdo1, Cox19, Cib1, Psmd5, Gpx2, Bcas2, Klc4, Eps8, Lrpap1, Laptm4b, Acadm, Usp5, Sod1, Prdx1, Trim28,
Gadd45gip1, Acsl4, Ywhah, Hexa, Cdc42, Ivd, Tmem256, Pet100, Fxyd2, LOC103690178, Sptlc1, Oplah, Churc1, Dst, Psmb7, Ncbp1, Tff3

Down-regulated or lower (233):
Eef2, Osgin1, Psmd2, Retsat, Prpf4b, Slc22a2, Sdcbp, Cox7b, Kdelr1, Cdk19, Os9, Tmpo, Tpcn1, Tollip, Glul, Btg2, Etfb, Furin, Sars1, Depp1, Perp, Anpep, Pah, Scn4a, Atp13a1,
G0s2, Chpt1, Uqcrh, C13h1orf115, Umod, Pc, Podxl, Glb1, Popdc2, Tns1, Ctbp1, Cbs, Tmed10, Ghdc, Ube2g2, Slc25a4, Sert1, Cxcl16, Naxe, Septin4, Ap2m1, Elovl1, Smad5, Sypl1, Wdr1, Nptxr,
Rb1, Ibsp, Rpl10a, Rbm8a, Acta2, Arl2bp, Nnt, Gatad1, Slc22a12, Cxcl12, Aldh6a1, Sptbn1, Cltc, Fahd2a, Fbln5, Fmo3, Pabir1, Dapk1, Acss2, Plbd2, Anp32a, Palm2akap2, Uqcrc2, Ndufb10, Banf1,
Lactb2, Rnf139, Eef1b2, Sfrp2, Mgat3, Dusp2, Rps15, Cd74, Agpat1, Tpt1, Faap24, Kcna2, Rarres2, Tsen34, Tln1, Lrp2, Zfp469, Nudt4, Ndufa3, Napa, Myh9, Ybx1, Fth1, Inhbe, Gsta2,
Igsf11, Smco4, Coprs, Pgrmc2, Nedd4, Stmp1, Degs1, Bex3, Mgat4b, Egf, Crat, Prodh2, Gclc, Kifc1, Rnf10, Mag, Igfbp5, Fbp1, Serping1, Slc38a2, Bend5, Slc19a1, Slpi, Idh3g, Smpd1,
Mmp2, Baat, Sdhd, Hrg, Slc22a18, Fh, Jun, Rps19, Lgalsl, Pklr, Phb2, Nid2, Cx3cl1, Cxxc5, Canx, Bach1, Mpp1, Id2, Bri3, Mrfap1, Rida, Cfl1, Fibp, Ccl2, Mrps5,
Psat1, Coa5, Mterf4, Slc3a1, Rnpep, Capn15, Defb1, G6pc1, Mesd, Tgoln2, Gpx3, Plekhf1, Rpl29, Ip6k1, Fhl2, Hmgb1, Sumo3, Cad, Acy1, Fat1, Sdhb, Dpp4, Acyp1, Ctdsp1, Sparc,
Amfr, Hnrnpm, Hnrnpk, Hspa5, Tacr1, Rps3a, Rab11b, Hdac6, Aspa, Glod5, Sesn1, Ndufa5, Adora3, Nlgn2, Srsf3, Kank1, Sult1c2a, Slc6a8, Lsm14a, Cox5a, Dusp3, Cbx6, Cux1-ps1, Hmga2, Hmgn1,
Pecr, Clp1, Ltbp4, Nherf1, Fos, Ppp2cb, Rpl32, Eif5b-ps1, Pafah1b1, Vdac2, Zfp36l1, Lgals1, Pdcd6ip, Prph, Pip4k2a, Plpp3, LOC100125365, Eif4g2, Kdelr2, Flna, Pts, Selenop, Zfp36, Ccdc47, Fbxw5,
Rai14, Slc25a10, Sostdc1, Slc25a52, Aadat, Ppp4r3a, Mgp
